Gene list: ARPC2
Organism: Homo sapiens
Source: Harmonizome dataset CM4AI KOLF21J CRISPRi Gene Perturbation Atlas
Set type: gene perturbation
Association: gene-gene perturbation associations by differential expression of gene A following perturbation of gene B
Measurement: gene expression by RNA-seq
actin related protein 2/3 complex, subunit 2, 34kDa. This gene encodes one of seven subunits of the human Arp2/3 protein complex. The Arp2/3 protein complex has been implicated in the control of actin polymerization in cells and has been conserved through evolution. The exact role of the protein encoded by this gene, the p34 subunit, has yet to be determined. Two alternatively spliced variants have been characterized to date. Additional alternatively spliced variants have been described but their full length nature has not been determined. [provided by RefSeq, Jul 2008] (NCBI Entrez Gene Database, 10109)

Increased expression (226):
MEP1A MS4A4E GPR55 SLC26A4 IGFL3 CD19 ASPDH PLIN4 PCDHB6 TM4SF1 WDR87 CHRNG CDH5 COL19A1 PLVAP TPBGL GPR75 LAPTM5 CST11 ENPP6 CARD18 SLC5A9 C8orf48 PROB1 ZNF560
CPB2 MEIKIN C8orf74 HBZ TRPC5OS SLC39A12 MYO16 MRC1 THSD1 SLC28A2 LEFTY1 ZNF556 CDKN2B UCP1 FETUB MSC GABRA1 ASPA SP7 TNFAIP6 CXCL6 PRR22 CATSPERT DEPP1 TMEM271
RFLNB H2BC1 MYH6 RHCG C20orf202 TMPRSS6 TMPRSS3 BNIP5 CCDC187 CHCT1 FAM90A12 SPMIP11 TEX53 RPS21-DT ZNF593OS SRARP SERTM2 H2AC1 CFAP206 PROX2 ADRB1 RDH8 GOLGA6L4 CLDN9 PCDHB11
DMP1 RHOXF2 ATP13A4 FAM153A FAM3D TBX20 C10orf67 NHLRC2 EID1 IMPG1 LRRC73 ALG10B CDKN2A CCR4 FOXI2 PRR4 SLC9A2 RUNX3 SLC22A10 RGCC TAPBPL ZP2 NBPF8 HSPB9 FOSB
TCF21 TRIM50 TPPP2 B4GALNT1 MAPK15 TBC1D21 NR5A1 ACKR3 ABCA10 PSORS1C1 CMPK2 CA5A C17orf107 BAIAP3 TRIM55 NIPAL4 TRADD CER1 ECM1 SLC32A1 JSRP1 LRRIQ3 LCN9 CATIP SST
HLA-DQA2 LMOD3 RSPH10B2 MR1 AKR1B15 GFI1B FITM1 TP53INP2 NAT2 OR52N4 CYP2W1 ASCL5 EOMES TTC29 CD38 F2RL3 SCIN SRD5A2 ABRACL BTBD19 PCDHGA12 SLC36A2 PHACTR3 ITGAM AHSG
ANGPTL5 C10orf90 CHRM4 PSMA8 SLC34A2 C1orf105 SLA TEX38 SLC25A34 TGM2 OR10G3 APOL6 CKMT1A PGR PGM5 TRPM5 ZNF302 S1PR1 METTL5 CLSTN3 EIF4G3 VSTM5 ZDHHC3 KCNQ4 NDUFA9
ZNF441 ADAMTSL5 NOX3 KLB PIWIL1 PLCL1 FNBP1 POU5F1B ACAP3 ACVR1C TENT4B TBP EFR3A ZNF747 RPUSD4 SMIM10L2B POLR2J ZDHHC18 SNRPF SLC35A1 TSPAN17 SLC35A5 PIK3C2B FBN2 HMGCR
ACAD11 NUP62CL RIC3 LNX1 RNF123 FIBCD1 YAP1 C2orf76 CREB3L1 CENPH NMRK2 RAD51C TXLNG PHF23 LSS NTAQ1 SLC75A1 SELENON CRABP2 USP54 ING5 SRSF7 EXOSC4 ARHGDIA U2SURP
COPB1

Decreased expression (137):
RASGRF1, ABCC2, AP5S1, ACER2, ATCAY, ST3GAL1, HSDL2, BATF3, ARPC2, CYP2J2, C4orf33, GPRIN1, MOSPD3, ZER1, STAR, CAB39, MAGEL2, PDXP, C11orf42, VPS45, HERC5, YIPF3, RPRD2, SUMO4, CCNP,
GPNMB, LENG9, PLD6, HSH2D, LRRC66, PTPRQ, RFPL3, LTF, GRP, CCDC38, SLC35D3, DUXB, ZFP57, PNMA6A, PLXDC2, SLC39A4, BRINP2, FAM221B, SNPH, SCPPPQ1, LCN15, P2RY2, DDTL, SLC38A8, CMTM2,
PAG1, DYNC2I1, PBK, CLEC4G, IRF2-DT, RNF128, CNTD1, LOC122539214, DEFB131B, RUFY4, DNAH8, EFEMP2, DUSP29, SOX30, ICAM5, LMNTD1, DUSP8, SPIDR, ZNF367, CHCHD1, CDK8, HIP1R, MTMR2, CNOT9, ZSCAN25,
ZNHIT6, EIF4ENIF1, SPECC1, TM4SF18, PYGM, LRRN3, NF2, C11orf52, RTF2, SOWAHD, RNF220, LCMT1, ICMT, FBXO21, USP16, LPIN2, GALNT18, GNB1, CRACR2B, MLPH, TBL1XR1, CERS6, GK5, OGFOD3, EFHB,
TMEM47, ALOX5, TMEM9B, BRME1, DUSP1, PNPLA2, LMBR1, ESRP2, CCDC30, ENTREP1, SMIM15, SLC16A5, ANKRD31, CGREF1, LIAS, RPS6KA6, TPTE2, MLANA, RSPH9, CFAP61, EGFLAM, JAK1, FAM194C, HPDL, STOML2,
LSG1, IPO9, KCNMA1, CLCN7, HYI, SCFD1, RAD51, SMCO2, FOXJ3, MAPKAPK5, SLC45A3, BSPRY
